Organism: Homo sapiens
Source: Harmonizome dataset LINCS L1000 CMAP Signatures of Differentially Expressed Genes for Small Molecules
Set type: small molecule perturbation
Association: gene-small molecule associations by differential expression of gene following small molecule perturbation
Measurement: gene expression by L1000 assay

Increased expression (26):
PLK2, CDKN1A, H2BC5, ST6GALNAC5, TIPARP, H2BC12, NPY, PRKAR2B, DRAP1, RUNX3, IFITM1, CCDC92, TBX3, PDZK1IP1, IGFBP4, MAP7, IDS, H2BC12L, H2AC6, LGALS1, OSBPL10, CITED2, HSD17B6, SPON1, NRIP1,
EREG

Decreased expression (30):
CD200, CFI, C3, MLLT11, BAG3, SCGB1D2, HMGA2, EFEMP1, CSRP2, RDX, S100P, PKIA, TFF1, LAPTM5, DSG2, HSPA1A, SERPINE1, IGFBP3, 1060P11.3, ID3, ASPH, LYZ, TNFSF4, SRPX, MAN1A1,
LOX, SERPINA5, NTRK2, KRT15, CFD

Gene set: BRD-K18724229_-666_PC3_24.0_h_10.0_um
